Organism: Homo sapiens
Source: Harmonizome dataset CMAP Signatures of Differentially Expressed Genes for Small Molecules
Set type: small molecule perturbation
Association: gene-small molecule associations by differential expression of gene following small molecule perturbation
Measurement: gene expression by microarray

Increased expression (96):
- BTBD8 (BTB domain containing 8)
- ITGB5 (integrin subunit beta 5)
- INCENP (inner centromere protein)
- PTPN18 (protein tyrosine phosphatase non-receptor type 18)
- SLC12A4 (solute carrier family 12 member 4)
- ZBTB17 (zinc finger and BTB domain containing 17)
- NCKAP1L (NCK associated protein 1 like)
- ROCK2 (Rho associated coiled-coil containing protein kinase 2)
- GIT2 (GIT ArfGAP 2)
- KCNMA1 (potassium calcium-activated channel subfamily M alpha 1)
- TBXA2R (thromboxane A2 receptor)
- KCNIP1 (potassium voltage-gated channel interacting protein 1)
- ALPG (alkaline phosphatase, germ cell)
- BRD3OS (BRD3 opposite strand)
- PRO2012
- CBFA2T2 (CBFA2/RUNX1 partner transcriptional co-repressor 2)
- PLPPR4 (phospholipid phosphatase related 4)
- VWA5A (von Willebrand factor A domain containing 5A)
- KRT6B (keratin 6B)
- ATOSB (atos homolog B)
- APOL6 (apolipoprotein L6)
- CELSR3 (cadherin EGF LAG seven-pass G-type receptor 3)
- SRD5A3 (steroid 5 alpha-reductase 3)
- NLGN4X (neuroligin 4 X-linked)
- CHST1 (carbohydrate sulfotransferase 1)
- YBX2 (Y-box binding protein 2)
- RUSC2 (RUN and SH3 domain containing 2)
- ZNF74 (zinc finger protein 74)
- GSK3A (glycogen synthase kinase 3 alpha)
- NID2 (nidogen 2)
- NKX3-2 (NK3 homeobox 2)
- FABP6 (fatty acid binding protein 6)
- PPFIBP1 (PPFIB scaffold protein 1)
- ACACA (acetyl-CoA carboxylase alpha)
- FUT6 (fucosyltransferase 6)
- TNFRSF13B (TNF receptor superfamily member 13B)
- F3 (coagulation factor III, tissue factor)
- UNC93B1 (unc-93B1 regulator of TLR signaling)
- AURKC (aurora kinase C)
- KCNQ3 (potassium voltage-gated channel subfamily Q member 3)
- GFOD2 (Gfo/Idh/MocA-like oxidoreductase domain containing 2)
- WSB1 (WD repeat and SOCS box containing 1)
- ZNF75D (zinc finger protein 75D)
- MYL4 (myosin light chain 4)
- SCD (stearoyl-CoA desaturase)
- GAN (gigaxonin)
- NRXN3 (neurexin 3)
- RIMS2 (regulating synaptic membrane exocytosis 2)
- ARMC8 (armadillo repeat containing 8)
- H1-6 (H1.6 linker histone, cluster member)
- ZNF710 (zinc finger protein 710)
- GRTP1 (growth hormone regulated TBC protein 1)
- SEL1L (SEL1L adaptor subunit of SYVN1 ubiquitin ligase)
- ZNF277 (zinc finger protein 277)
- PCGF3 (polycomb group ring finger 3)
- GPATCH2L (G-patch domain containing 2 like)
- ZBTB22 (zinc finger and BTB domain containing 22)
- SETDB1 (SET domain bifurcated histone lysine methyltransferase 1)
- RETN (resistin)
- SLC1A4 (solute carrier family 1 member 4)
- GLYR1 (glyoxylate reductase 1 homolog)
- PBX2 (PBX homeobox 2)
- NEK3 (NIMA related kinase 3)
- ADGB (androglobin)
- PPP1R3C (protein phosphatase 1 regulatory subunit 3C)
- UBA7 (ubiquitin like modifier activating enzyme 7)
- NCAPH2 (non-SMC condensin II complex subunit H2)
- KRT38 (keratin 38)
- SWAP70 (switching B cell complex subunit SWAP70)
- MYL10 (myosin light chain 10)
- PSTPIP2 (proline-serine-threonine phosphatase interacting protein 2)
- TRH (thyrotropin releasing hormone)
- CNNM4 (cyclin and CBS domain divalent metal cation transport mediator 4)
- TIMM17A (translocase of inner mitochondrial membrane 17A)
- L3MBTL1 (L3MBTL histone methyl-lysine binding protein 1)
- MAP2K6 (mitogen-activated protein kinase kinase 6)
- CDK20 (cyclin dependent kinase 20)
- GLRA2 (glycine receptor alpha 2)
- HEMK1 (HemK methyltransferase 1, mitochondrial release factors N(5)-glutamine)
- GRSF1 (G-rich RNA sequence binding factor 1)
- CDV3 (CDV3 homolog)
- NUFIP1 (nuclear FMR1 interacting protein 1)
- IL1RAP (interleukin 1 receptor accessory protein)
- SLC27A6 (solute carrier family 27 member 6)
- CNNM1 (cyclin and CBS domain divalent metal cation transport mediator 1)
- ST20 (suppressor of tumorigenicity 20)
- ASB7 (ankyrin repeat and SOCS box containing 7)
- ATXN2L (ataxin 2 like)
- RHEB (Ras homolog, mTORC1 binding)
- NOVA1 (NOVA alternative splicing regulator 1)
- MATN1 (matrilin 1)
- SLCO3A1 (solute carrier organic anion transporter family member 3A1)
- A1CF (APOBEC1 complementation factor)
- RELB (RELB proto-oncogene, NF-kB subunit)
- MCFD2 (multiple coagulation factor deficiency 2, ER cargo receptor complex subunit)
- IGL (immunoglobulin lambda locus)

Decreased expression (99):
DNMT3A, FLCN, WDR46, SIRT2, KIFC3, ZFYVE16, ZNF571, SMARCD3, TH, RBBP5, WNT10B, IFI6, CLN6, SLC9A5, THBS3, SUZ12P1, RMND1, ZBTB39, CYP2J2, SLC14A1, CCDC106, JHY, RAB4B, CRK, PIK3R2,
SLC35C1, POU3F2, ERI3, NAA80, RNF31, SETBP1, POLL, KIAA0319L, EPHX2, PAIP2B, BFSP1, ACTN4, RNF126P1, IL20RA, ANP32A-IT1, CUZD1, METTL8, COG7, TRMT2A, SMA4, TCTN1, SMPDL3B, NALF1, VCPIP1, STEEP1,
ZNF667, ZNF529, RALGPS2, H2BC11, TENM1, NUP62CL, SIT1, KCNK5, H2AJ, GREB1L, BRCA2, ZNF446, PAQR4, ZNF749, NXPH3, TINAGL1, MAGEF1, LIG3, H3C8, HERC6, CEP295, TTPAL, KMT5A, PIN1, SULT2B1,
STK16, CDKN2D, ABCC5, TXLNG, SETD6, IFT22, GMEB1, SPATA7, CA5BP1, VASH1, DGCR11, CISH, NOD1, SLC4A8, SLC20A2, ST6GALNAC2, ETS1, HAUS6, SERTAD3, ACADSB, GPRASP3, DENND5B, FGF13, LRP5L

Gene list: H-89-6873
